Organism: Homo sapiens
Source: Enrichr library LINCS L1000 Chem Pert Consensus Sigs
Set type: genes differentially expressed after treatment with a drug or compound
Resource: https://maayanlab.cloud/sigcom-lincs/#/Download

Up-regulated or higher (239):
ABLIM1, ACKR3, ACSF2, ACTA2, ACTC1, AGT, AK4, ALDH2, ALDH6A1, ANK2, ANK3, ANXA6, ARMCX2, ARMCX3, ARMCX6, ASNS, ASS1, ATF3, ATF4, ATP10B, ATP5MC2, BATF3, BBOX1, BCHE, BIN1,
CALML4, CAPG, CAPN3, CBS, CCL22, CCNB1IP1, CCNB2, CCND2, CCR7, CD200, CD48, CD52, CDC20, CDK1, CEACAM5, CEBPG, CHAC1, CIAO3, CLIC5, COL4A3, COX7A2L, CRABP1, CRABP2, CREB1, CREB3L1,
CRYAB, CRYL1, CTH, CTSH, CXCL10, CXCL14, CYP4B1, DACT1, DDIT4, DDX60, DMD, DNAJA3, DNASE1L3, DTX4, ECI1, EEF1D, EIF4EBP1, EPB41L4B, ERP29, ESD, EXOSC8, FABP1, FABP7, FBLN5, FOLR1,
FSTL1, FXYD6, GALNT12, GAP43, GATM, GBP1, GFAP, GGCT, GGH, GJA1, GPA33, GPM6A, GPR183, GPX3, GSTA4, GSTP1, GTPBP8, HAUS4, HAX1, HCFC1R1, HEPH, HERC5, HILPDA, HNMT, HOPX,
HPGD, HSDL2, ID3, IFI35, IFI44, IFI44L, IFI6, IFIT1, IFIT3, IFITM1, IGFBP5, IL15, IMPA2, INAVA, ISG15, JAM2, KAZN, KRT1, KRT20, L1TD1, LAMP3, LGALS3, LGALS4, LMO4, LOX,
LRRC17, LRRN3, LSM5, LY75, LYRM4, LZTS3, MAB21L2, MAGED2, MAN1C1, MATN2, MED28, MFAP4, MPST, MRPL15, MRPS16, MSLN, MT1F, MTHFD2, MX1, MZT2A, NANOG, NAV2, NDRG2, NDUFB5, NES,
NIPSNAP1, NPR3, NREP, NUCKS1, NUPR1, NXT1, OAS1, OAS2, OLFML3, OXA1L, PBLD, PBX1, PCK2, PCLAF, PDGFRA, PDLIM2, PFN2, PHGDH, PIK3C2B, PLAC8, PLCE1, PLGRKT, PLPP3, PMEL, PODXL,
POLE2, POLR1D, POLR2I, PPFIBP2, PRIM1, PROM1, PRSS12, PRSS8, PRUNE2, PSAT1, PSIP1, PSPH, PTK7, PTN, PYCR1, QPRT, RAB25, RBP1, RFTN1, RHOBTB3, RMND1, RNASEH2A, RORA, RRAGD, RSAD2,
RSL24D1, RTP4, SAMSN1, SEMA5A, SERPINB9, SGCB, SH3YL1, SHMT2, SLC26A3, SLC4A4, SLN, SNCAIP, SPART, SPG21, SPIN1, SPINK1, STAC, SUCLG1, TAGLN, TAGLN2, TCEA1, TCEAL9, TIMM9, TMED3, TMEM38B,
TNIP1, TNNC1, TOP2A, TRAF5, TRIB3, TRIM14, TSC22D3, TSPAN12, TSPAN6, TYRP1, UBE2C, UGT2B17, UXT, XPOT

Down-regulated or lower (244):
ACSL3 ADAM10 ADAM28 ADGRE2 ADIPOR2 AGO2 AIM2 AKR1C1 ALCAM ALDH1A3 ANGPTL4 ANXA1 APMAP APOD ARID4B ATP6V1C1 ATP9A BAG3 BIK BMP6 C3AR1 CAB39 CALCRL CAMP CCL20
CCN2 CD14 CD36 CD9 CEMIP2 CES1 CHGB CHMP6 CHST15 CLCA2 CLEC2B COL15A1 COL18A1 COL4A2 COL4A5 COL6A2 COL6A3 CPD CPT1A CRISP3 CSGALNACT1 CST1 CST4 CSTA CTSK
CTSZ CUL3 CUX1 CUX2 CX3CR1 CXCL1 CXCL5 CXCL8 CYP1B1 DCBLD2 DHCR24 DIAPH1 DKK1 DLX2 DMTF1 DNAJA1 DNAJC6 DNM1L DSP DUSP4 DUSP6 DYNC1I1 EFHD2 EGR1 EHD3
EIF4G3 ELL2 ETNK1 F5 FAP FASN FCER1G FCGR2A FCGR3B FCN1 FOSB FUCA1 GALNT14 GAPDH GASK1B GLA GLUL GNAI1 GNG11 GOLGA8A GOLT1B GPRC5A GSPT1 GZMA HMGCS1
HOXC6 HP HSPA1A HSPA6 IDI1 IER3 IGFBP6 IL6ST INHBA INSIG1 IPO13 ITGA6 ITGB3 ITGB5 KCTD12 KLHL21 KLRK1 KPNA4 KRT14 KRT15 KRT18 KRT6A KYNU LAMB1 LCN2
LEF1 LPAR6 LRP10 LTBR LTF LYPD1 LYZ MAFB MAGEA12 MARK4 MBOAT7 MFSD1 MICAL2 MLXIP MMD MMP1 MMP7 MMP9 MYOF NADK NDRG1 NKX3-1 NOTCH2 NPL NRP1
ODC1 OGA OPHN1 OSBPL10 P2RY13 PANX1 PERP PHLDA1 PHLDA2 PHTF1 PICALM PIP PITPNC1 PLK2 PMEPA1 PNN PNP PPBP PPP1R10 PPP3CA PRF1 PRKAR2B PSME4 PTHLH RAB7A
RBM25 RBP4 RELB RERE RHOB ROBO1 RRM2 RUNX3 S100A12 S100A8 S100A9 S100P SAT1 SC5D SCGB2A2 SEC14L1 SEC14L2 SERINC5 SERPINA3 SERPINA5 SERPINB2 SERPINF1 SERPING1 SETBP1 SH3BP4
SLC20A1 SLC25A14 SLC5A6 SLK SNAI2 SPOCK1 STC1 STEAP1 STK26 STOM SYT1 TARP TBC1D9 TCN1 TESC TF TFF1 TFPI TFPI2 TGFA TGFB1 TGFBR2 TGM2 THBS1 THBS4
TIMP3 TIPARP TLN1 TLR4 TM4SF1 TM9SF3 TP63 TRIB1 TRIB2 TRIP12 TSPAN13 TUT7 USP47 USP7 VAMP1 WDR26 ZFC3H1 ZSWIM8 ZZEF1

Set: Regorafenib
